Organism: Mus musculus
Source: Enrichr library Drug Perturbations from GEO
Set type: genes differentially expressed after treatment with a drug or compound
Resource: http://www.ncbi.nlm.nih.gov/geo/

Up-regulated or higher (254):
Hbb-b1, Ankrd1, Lgals3, Ctsh, Hspb2, Myoz2, Sumo2, Hspa1a, Mndal, Parp3, Gapdh, H2-Aa, Tnfrsf12a, Tpm1, Myom2, Prep, Col6a2, Gm10268, Idh2, Timp1, Oaz1-ps, Mb, Ly6a, Dctn2, Erdr1x,
Capns1, Cox8b, Yipf7, Eno1b, H2-Ab1, LOC100504949, Cope, Rpl34, Itgb1bp2, Mybpc3, Tecr, Themis2, Gm4076, Gpx4, Sec24c, Mprip, Col6a1, Igtp, Eif3k, Ndufa7, B2m, Tnni3, Rpl19, Eif5a, Laptm4a,
Cst3, Esd, Cox7a2, Snrnp27, Hba-a2, Inpp5j, Jchain, Ndufb11, Ndufa12, Frmd5, Rp9, Mgst3, Rpl3, Ndufa8, Mettl22, Igkv6-23, Rpl5, Cxcl10, Etfb, Fth1, Tuba1b, Dpt, Myh6, Got2, Rps18-ps6,
Eif2b2, Sprr1a, LOC100503721, Arl6ip5, Rps6-ps4, Rps27rt, Nnt, Fbn1, Ndufa11, Lpl, Usp5, Plac9, Igkv8-30, Ubtd1, Slain2, Sgta, Meox1, Cnih1, Cd74, Ssr3, Gatd3a, Slc25a22, Uqcc2, Tpst1, Gm12508,
Tnfaip2, Alpk3, Ccl2, Nop10, Lyz2, Ptn, Rps16-ps2, Cd14, Ifi47, Ppp1ca, Tnnt2, P4hb, Ech1, Ubb-ps, Col6a3, Pdia3, Fermt2, Rps3a1, Hsp90b1, Sspn, Ms4a7, Igkv6-25, Hspb1, Clu, Aprt,
Spp1, Gm8225, Rpl13, LOC630855, Pink1, Plbd1, Tmbim1, Atp5me, Picalm, Prg4, Anxa5, LOC100048552, Loxl1, Myl12a, Gde1, Cfl1, C1qbp, Mpeg1, Ppt2, Calr, Fhl2, Ckmt2, Icam1, Uqcrb, Ndufc2,
Gm6788, Col4a1, Snrpd2, Rpl14, Bsg, Ppp2r1a, Myl2, Retreg1, Rtn4, Klra21, Ep400, Cyc1, Dynll1, H2ac23, LOC100503055, Sqstm1, Actn2, Bicc1, Bin3, Rpl6, Tff1, Gm12481, Postn, Rpl36, Thbs4,
Gm16374, Nppb, Rpl31-ps17, Iigp1, Psmd2, Mrps35, Dynlrb1, Sting1, Slc39a1, Actb, Gm13430, Ndufv3, Cox6b1, Uba52, Rpl22, H2-D1, Rps14, Hspa1b, Nme2, Tnc, Cd99, Atp5f1d, Fos, Ube2j2, Tns1,
Bri3, Mdh1, Myl3, Pea15a, Coxfa4, Eif1, Acta2, Ptgds, Actc1, Ppargc1b, Atp5pd, Ier3, Nppa, Cxcl9, Acot13, Iscu, Rpl17-ps10, Rps5, Hprt1, Rpl7a, Rpl26, Hmox1, Fbxo36, Nsfl1c, Uap1l1,
Akr1a1, H2-Eb1, Pgk1, Igh-VJ558, GM3601, Ctsd, GM19974, Adam4, Gng11, Nucb1, Mpc2, Ptma, Ndufs6, Mfap5, Atp5f1c, Faap24, Rpl41, Dcn, Cd180, Arhgef1, Tcl1b3, Timm44, Ccdc142, Acads, Tpt1,
Rps15, Eef1a2, Rsl1d1, Ap3s1

Down-regulated or lower (346):
Gars1, Serpine1, Csrp3, Pgd, Hspa8, S100a8, Rnf34, Cct5, Aldoa, Psme1, Tacc2, Chchd2, GM20253, Fpr2, Baiap2l1, Prkar1a, Chchd10, Ifi35, Ifitm2, Rplp1, Pla2g7, Gbp8, Plaat3, Lsm4, Dynll2,
Rnaset2a, Eif4a3, Flnc, Ldha, Syngr2, Cebpb, Mbnl1, Atp5mc1, Neat1, Ets2, Hexa, Atp5f1b, Bst2, Npc2, Tnnc1, Col1a1, Hspb8, S100a10, Tspan9, Ndfip1, Rps25, Hp, Tuba4a, Psma5, Parp14,
Cst5, Ms4a6c, Acot9, Calm2, Ms4a8a, Copa, Sod2, Suclg1, Oaz1, Vcp, Psmd12, Oxct1, Uba1, Rpl37rt, Wasf2, Rps27a, Apobec2, Fcgr3, Slfn4, Cd274, Srxn1, Gm6402, Col4a2, Serping1, E430024C06RIK,
Hsp90ab1, Rnf149, 1200016E24RIK, Cs, Rpl27, Cox6a1, Sgca, LOC100044627, Npm1, Srsf5, Col1a2, Fcgr4, Rpl17-ps9, Ppia, Atp1b1, Dnase1, Myh7, Psma3, Rpl27a, Ms4a6b, Ndufa13, Cd36, Cyb5r3, Ndufa10, 2310065H11Rik,
Psmb10, Cox5a, Efhd2, Rhoc, Rpl7, Cox8a, Eef2, Prdx5, Gm5805, Clic1, Ifng, S100a11, Rars1, Aars1, Sdcbp, Psmc3, Rps27l, Psma7, Gclm, Fh1, Txnrd1, Glul, Akirin1, Serpinb1a, Kpna2,
Cycs, Rpl13a, Adamts1, Lamp1, Gorasp2, Fbxw8, Serpinb6a, Pabpc1, Mt2, Pip, Rpl4, Rpl31-ps12, Gzma, Ifi44, Adss1, Hsp90aa1, Wfdc18, Psmc4, Ybx3, Bgn, Parm1, Prdx1, Echs1, Ifit3, Nars1,
Bpifa2, Ccl8, Rps21, H3f3a, Map2k3, Psap, Zmpste24, Rpl10, Tcra, Tcap, Gm10221, Ifi202b, Hk2, Selenow, Saraf, Gsto1, Ghitm, Itga7, Cnn2, Ctsc, Slc20a2, Ctnna1, Rpl28, Acta1, Gstp1,
Xdh, Gzmb, Itm2b, Wfs1, Hmgn2-ps1, Grn, Ifit1, Tspo, Mid1ip1, Acod1, Psma2, Rras2, Gsta1, C3, Rpl36a, Psmb5, Psme4, H2-T23, Glo1, Lmod2, Hspa5, Morf4l1-ps1, Lims2, Gm6793, Jtb,
Ndrg2, Rpl35a, Ms4a4c, F2r, 1200015M12Rik, Idh3g, Psmc2, Amy1, Rac2, Pdcd6, Rpl23, Lyz1, Ndufb3, Trim54, Glrx, Grina, Eif3c, Serpina3n, Txndc9, Mgat1, Tgfbi, Eef1a1, Rack1, Grpel1, Cd38,
Rnf19b, Ggh, Ms4a6d, Pmpcb, Gpx3, AW112010, Gns, Ppa1, Arf1, Clic4, S100a9, Amfr, Prdx6, Lap3, Cstb, Eif3d, Bud31, Flot1, H3f5, Psma4, Smr3a, Saa3, Gm3150, Myadm, Gbp7,
Hax1, Sem1, Gm9790, Pgm2, Dync1h1, Psmb8, Irf1, Cct2, Lgmn, Rsad2, Irgm2, Emc3, Adam9, Lonp1, Actr2, Myom1, U2af2, Smyd1, Srgn, Hint1, Samm50, Atp5mk, Gyg1, Stmp1, Ndufa6,
Atp6v0c, Sucla2, LOC381765, Hspd1, Rbx1, GM19558, Sidt2, Chia1, Rps9, Fau, Pfkm, Ifitm3, Bag3, Ly6i, Lcn2, Uqcrfs1, Bag2, C2, Fabp3, Eef1b2, Ifi30, Ampd3, Atp5pb, Pfn1, Pkm,
Cndp2, Atp1b3, Nfe2l1, Slc3a2, Clta, Il2rg, 3930401B19Rik, Scarb2, Cox17, Fhl1, Pira1, Cyba, Ndrg4, Rplp0, H1f2, Synpo2, Ccl3, Lilrb4a, Myl1, BC094435, Rbm3, Cyfip1, Tgtp1, Ddb1, Mt1,
Dcpp2, Uqcrc1, Serpinb9, Tnks2, Zdhhc12, Rpl12, Arpc2, Gm5526, Skp1, Chchd2l2, Eno3, Csnk2b, Serpina3g, Smpdl3a, Ptpn18, Acadl, Mknk2, Actg1, Slc31a2, Rpl39, Ctsl

Set: cyclosporine DB00091 mouse GSE1809 sample 3299
Study: GSE1809
